Gene list: BRD-K65182930_NVP-AUY922_PC3_24_h_0.04_um
Species: Homo sapiens
Database: Harmonizome dataset LINCS L1000 CMAP Signatures of Differentially Expressed Genes for Small Molecules
Set type: small molecule perturbation
Association: gene-small molecule associations by differential expression of gene following small molecule perturbation
Measurement: gene expression by L1000 assay

Increased expression (63):
1060P11.3, ADCY9, AFF1, AURKA, BAG3, CD55, CDK7, CEMIP2, CHORDC1, COL4A2, CREB3L2, CRIM1, DAB2, DDIT4, DNAJB1, DNAJB6, EFCAB14, EFEMP1, ETS2, FUCA1, FXR1, GOLM1, GPRC5A, HERPUD1, HLA-E,
HSP90AB1, HSPA5, HSPA6, HSPA8, HSPB8, HSPE1, HSPH1, ICAM1, IGFBP7, KLHDC10, LGALS8, MAFF, MAP7, MCAM, MCCC2, NEDD4L, NEDD9, NEU1, NFAT5, NFATC3, NNMT, NUDT4, NUDT9, OLFML2B, P4HA2,
PDE4D, PLA2G2A, RBP4, RGCC, RGS5, SDC2, SERPINH1, SGK1, SIK1, SMNDC1, STOM, TBC1D4, TRAC

Decreased expression (81):
- AK4 (adenylate kinase 4)
- AKR1B10 (aldo-keto reductase family 1 member B10)
- ALDH2 (aldehyde dehydrogenase 2 family member)
- ALOX5 (arachidonate 5-lipoxygenase)
- AMDHD2 (amidohydrolase domain containing 2)
- ANK3 (ankyrin 3)
- ANPEP (alanyl aminopeptidase, membrane)
- ASPH (aspartate beta-hydroxylase)
- BNIP3 (BCL2 interacting protein 3)
- BTG1 (BTG anti-proliferation factor 1)
- CA2 (carbonic anhydrase 2)
- CCDC85B (coiled-coil domain containing 85B)
- CCNE2 (cyclin E2)
- CCP110 (centriolar coiled-coil protein 110)
- CD36 (CD36 molecule (CD36 blood group))
- CDKN1A (cyclin dependent kinase inhibitor 1A)
- CEP15 (centrosomal protein 15)
- CHI3L1 (chitinase 3 like 1)
- CHMP4A (charged multivesicular body protein 4A)
- CLEC7A (C-type lectin domain containing 7A)
- CSTA (cystatin A)
- DCUN1D4 (defective in cullin neddylation 1 domain containing 4)
- DDB2 (damage specific DNA binding protein 2)
- DPY19L2P2 (DPY19L2 pseudogene 2)
- EIF5 (eukaryotic translation initiation factor 5)
- EIF5A (eukaryotic translation initiation factor 5A)
- ENO1 (enolase 1)
- EREG (epiregulin)
- ETV1 (ETS variant transcription factor 1)
- FCN1 (ficolin 1)
- G0S2 (G0/G1 switch 2)
- GATA6 (GATA binding protein 6)
- GSTA4 (glutathione S-transferase alpha 4)
- H1-0 (H1.0 linker histone)
- HDAC9 (histone deacetylase 9)
- HMGA2 (high mobility group AT-hook 2)
- HNMT (histamine N-methyltransferase)
- HSD11B1 (hydroxysteroid 11-beta dehydrogenase 1)
- IER3 (immediate early response 3)
- IFIT1 (interferon induced protein with tetratricopeptide repeats 1)
- IL1B (interleukin 1 beta)
- INSIG1 (insulin induced gene 1)
- ISG15 (ISG15 ubiquitin like modifier)
- LYSET (lysosomal enzyme trafficking factor)
- MAN1A1 (mannosidase alpha class 1A member 1)
- MCM5 (minichromosome maintenance complex component 5)
- MCM6 (minichromosome maintenance complex component 6)
- MCM7 (minichromosome maintenance complex component 7)
- MIR9-1HG (MIR9-1 host gene)
- MMP1 (matrix metallopeptidase 1)
- MMP7 (matrix metallopeptidase 7)
- MNDA (myeloid cell nuclear differentiation antigen)
- MTMR11 (myotubularin related protein 11)
- MTSS1 (MTSS I-BAR domain containing 1)
- NCF2 (neutrophil cytosolic factor 2)
- NPY1R (neuropeptide Y receptor Y1)
- NREP (neuronal regeneration related protein)
- PAQR4 (progestin and adipoQ receptor family member 4)
- PDGFRA (platelet derived growth factor receptor alpha)
- PFKL (phosphofructokinase, liver type)
- PLAU (plasminogen activator, urokinase)
- PLCB3 (phospholipase C beta 3)
- PLEK (pleckstrin)
- POLD4 (DNA polymerase delta 4, accessory subunit)
- POLE2 (DNA polymerase epsilon 2, accessory subunit)
- PRIM1 (DNA primase subunit 1)
- PTGS1 (prostaglandin-endoperoxide synthase 1)
- RAP1GAP (RAP1 GTPase activating protein)
- RBP1 (retinol binding protein 1)
- RXYLT1 (ribitol xylosyltransferase 1)
- S100A9 (S100 calcium binding protein A9)
- SERPINE2 (serpin family E member 2)
- SFN (stratifin)
- SLC37A4 (solute carrier family 37 member 4)
- SPAG4 (sperm associated antigen 4)
- SRI (sorcin)
- TMEM158 (transmembrane protein 158)
- TMEM176B (transmembrane protein 176B)
- TMEM45A (transmembrane protein 45A)
- UBE2E3 (ubiquitin conjugating enzyme E2 E3)
- VCAN (versican)
